Organism: Mus musculus
Source: KnockTF
Method: differential expression after knockdown or knockout of a transcription factor or cofactor; direction is not given

Most changed genes, in the source's order (200):
Mir1306 Galr3 Mir135a-1 Raet1b Mir1901 Pdgfb Pira7 Pira4 Sft2d3 Mir1971 F2r 2310068J16Rik Tnfsf4 Atrnl1 Or2v1 Cela2a Ifne 5830418P13Rik Mir208b Prdx6 4930455H04Rik A730008H23Rik Mir1903 Mir1843b Zim3
Gm57858 Msx1 Slc5a10 Naip6 Ugt1a9 Mir29b-2 Ugt1a10 Mir3099 Mir380 Vwde Pik3c2g A230028O05Rik Mc3r Gm6042 Mir599 Kif26a Tas2r134 Mir5046 Usp36 Adcyap1 Rnf222 Or2c1 Galnt4 Prss46 Sack1e
Lypd1 Spata17 Helt Spesp1 Apol10b 4921513I03Rik Asb15 Mir10a Apol11b Mageb2 Ppt2 Calcoco1 AU023762 Mir147 Frmpd4 Gm10745 F9 Ifna4 Apol7b Shbg Aqp3 Rheb Usp9y Map1lc3b Rcvrn
CK137956 Gpr101 Rpl8 Mad2l1 Trim30b Stk10 Or2k2 Kras Serpina3m Med7 Rps6 BC061237 Mecp2 Tmco5a Tulp1 Aqp7 Fgf18 Sim2 Nt5c3 Rergl Mei1 Tktl1 Ran Pou3f4 Gnb1
Or5m3 Podxl2 Gm5478 Nlrp1b Vmn1r65 Loricrin Mir5116 Hspa8 Tbc1d8 Dnajc24 Fam3c Adnp Fasl Plscr1l1 Itga6 Ifna1 Dapk1 B430010I23Rik Lbx1 Aplp2 Cyp4a32 Pvr Slc22a17 Hsd3b5 Cplx4
Pde4c Cnpy4 Plk2 Nr5a2 2310005A03Rik Ndufb8 Cts8 Sytl5 4930413E15Rik Snord2 Pycard Mettl9 Atp8b3 Ube2u Slc15a1 Tmem175 Sh2d1b2 Sdr16c6 Gm19424 Tppp2 Cd209b Grxcr2 4930511E03Rik Actr3b Tex24
Mageb1 Hoxa3 Speer4a2 Cdk15 Vmn2r13 Itgax Eif2s2 Trim2 Ca1 Atp5mg Pramel52-ps Snord61 Pax9 A930011G23Rik Ptgdr Xlr5b Ubl4b Kcnk9 Nek10 Stk25 Nlrp1a Mylk2 Dmrtb1 Stx11 Vmn1r90
Clcnkb Vwa2 Cyp19a1 Pla2g2e Or10j7 Pax4 Timd4 Tekt4 Abo Esm1 Sag Tspan15 Ncam1 Bank1 Mir294 Clec2i Copb2 Gm13290 Drc12 Ptafr Yipf1 Or2a57 Alyreffm10 Trim12a 4931406H21Rik

Perturbed factor: Ezh2 (DataSet_11_334)
